Set: estrogen_mouse_left lung from ovariectomized animals_GDS960_ligand:51
Species: Mus musculus
Database: Enrichr library Ligand Perturbations from GEO
Study: GDS960
Set type: genes differentially expressed after treatment with a ligand
Resource: http://www.ncbi.nlm.nih.gov/geo/

Up-regulated or higher (298):
1200015M12Rik, 1200016E24RIK, Tcim, Resf1, Susd6, Acer2, Acta1, Acta2, Actc1, Actn4, Actr2, Adh1, Adipor2, Akr1c14, Aldh1a1, Aldh2, Ankrd33b, Anxa11, Apoe, Appbp2, Arap2, Arl6ip5, Arpc2, Arpc5, Atp5f1b,
Atxn7l3b, AU021092, B2m, Bgn, Bicc1, Bpifa1, Bud31, Nhsl3, Calm1, Cav2, Cavin2, Ccl21a, Ccl6, Ccn2, Ccnd2, Cd200, Cd36, Cd47, Cd52, Cd81, Cdo1, Cebpd, Cemip2, Cfd, Cfl1,
Chchd2, Chia1, Chil3, Cmip, Col1a1, Col3a1, Col4a2, Cox4i1, Cox6c, Coxfa4, Cr1l, Csde1, Csnk2b, Csrp1, Ctdspl, Ctnnd1, Ctsc, Ctsd, Ctsh, Cxcl15, Rtl8a, Cyba, Cyc1, Cycs, Cyp2f2,
Cyp2s1, Cytip, Ddit4, Ddx3x, Dnajc8, Dstn, Dusp1, Dynll2, Dynlrb1, Ear12, Eef1g, Eif1, Eif4a1, Emp1, Erdr1x, Erh, Errfi1, Exosc7, Fau, Fgf1, Fkbp9, Fmo2, Foxp1, Gdi2, Glul,
Gm10335, Gm12481, Gm13430, Rpl37rt, Gm16409, Ubb-ps, Gm3150, Gm4076, Gm5805, Gng11, Gng5, Gpx1, Gstp1, H2-Aa, H2-Ab1, H2-Eb1, H2-T23, H3f3a, Hax1, Hba-a1, Herpud1, Hmgb1, Hpcal1, Hspa5, Hycc2,
Ifitm1, Ifitm2, Ifitm3, Ifngr1, Igkv6-23, Inmt, Inpp5b, Iqgap1, Irgm2, Itm2b, Klf2, Klf9, Klhl5, Lage3, Laptm4a, Larp4b, Lcn2, Ldb2, Lgals1, Lgals3, Lmo7, LOC100503721, LOC100504949, LOC630855, Lpl,
Lypla2, Lyz1, Macroh2a1, Malat1, Marcks, Marveld1, Mbnl1, Mdfic, Mertk, Mgst1, Micos10, Mknk2, Mrc1, Myh6, Myl12a, Myl6, Myl7, Naca, Nckap1, Ndufa13, Ndufa7, Ndufb11, Ndufb8, Ndufs3, Ndufv3,
Nelfe, Nfix, Nme2, Npc2, Nppa, Nptn, Ear2, Nucb1, Olfml3, Pabpn1, Palld, Pcbp2, Pcnp, Pcolce2, Pdpn, Pds5a, Pfn1, Phldb2, Pnp, Postn, Ppib, Ppp2ca, Prdx1, Prdx6, Prelp,
Psmd2, Ptgis, Ptma, Ptprb, Pttg1ip, Pura, Rab10, RAB1, Rdx, Rgcc, Rhob, Rpl10, Rpl12, Rpl13a, Rpl17-ps10, Rpl17-ps9, Rpl19, Rpl21, Rpl22l1, Rpl23, Rpl23a, Rpl27, Rpl3, Rpl31-ps17, Rpl35a,
Rpl36a, Rpl39, Rpl4, Rpl7, Rpl8, Rplp0, Rps15, Rps15a, Rps16-ps2, Rps2, Rps29, Rps3, Rps4x, Rps5, Rps6-ps4, Rps7, S100a8, S100a9, Samd4, Scarb2, Scd1, Secisbp2l, Selenop, Selenow, Septin4,
Serbp1, Serpine2, Sftpa1, Sftpb, Sftpd, Slc10a6, Slc38a2, Slc43a3, Slf2, Snrk, Snrnp27, Snrpe, Socs2, Sp1, Sp3, Sparc, Sparcl1, Sptbn1, Srgn, Stk25, Stt3b, Suclg1, Sult1a1, Swi5, Tceal9,
Tgm2, Tgtp1, Thbd, Timm17a, Timp3, Tmem176a, Tnnt2, Tomm6, Trp53inp1, Tsc22d3, Tsg101, Tuba1a, Tyrobp, Uqcrb, Uqcrh, Use1, Vdac3, Vps4b, Vti1b, Wdr45b, Xist, Ywhab, Zbtb20

Down-regulated or lower (302):
Cfap141, Arln, Atp5mj, 3930401B19Rik, Ace, Actb, Actg1, Acvrl1, Adgre5, Ahnak, Akap12, Akr1b8, Anxa1, Anxa2, Anxa3, Aplp2, App, Aprt, Arhgdia, Arhgef12, Arpc3, Atox1, Atp1b1, B4galt1, Bag1,
BC005624, BC094435, Bmp6, Bri3, Btg1, Faap24, C78339, Cat, Cav1, Cbr2, Cbx4, Ccdc6, Ccdc71, Ccn1, Cct6a, Cd9, Cdh5, Chmp4b, Chmp5, Cldn5, Clec14a, Clic1, Clic4, Clptm1, Cnbp,
Cnppd1, Col4a1, Cox6b1, Cracr2b, Crip1, Crip2, Ctbp1, Ctdsp1, Ctnna1, Cyp1a1, Cyp2a5, Cyp4b1, Cystm1, Dab2ip, Dag1, Dbp, Dcn, Dgkz, Dynll1, E430024C06RIK, Ece1, Eef1a1, Eef2, Egfl7, Egr1,
Eif4a2, Eif4g3, Elof1, Elovl5, Eng, Ep400, Eps8l2, Ero1a, Ets2, Fasn, Fbln5, Fhdc1, Fkbp1a, Flot1, Flot2, Foxj1, Gabarapl1, Gabrp, Gas6, Gltp, Glud1, Gm10269, Gm11702, Gm12508, H3f5,
Gm16374, GM19558, Gm5526, Gm6788, Gm8225, Gm9790, Gpx3, Gstm1, Gstm2, Gucy1b1, H2-K1, H6pd, Hbb-b1, Hdac1, Hes1, Hgs, Hid1, Hmga1b, Hnrnph1, Hopx, Hp, Hprt1, Hsd3b7, Hsp90ab1, Id3,
Ier2, Ier3, Il18r1, Inpp5j, Irf1, Irx3, Iscu, Kat6a, Kdelr1, Krt80, Lamp1, Ldha, LOC100044627, LOC100048552, Loxl1, Lpcat1, Lrrc58, Ltbr, Ly6c1, Ly6a, Lyz2, M6pr, Map7d1, Mapk3, Marchf2,
Mat2b, Mcam, Mgp, Mid1ip1, Mmp2, Morf4l1, Mprip, Msmo1, Msn, Mthfd1, Muc1, Muc5b, Mxra8, Myl12b, Ndst1, Nedd8, Niban2, Nr1d1, Nr4a1, Nrarp, Oat, Oaz1, Oaz1-ps, Ocln, P4hb,
Pabpc1, Paip2, Pakap, Pebp1, Pecam1, Pex7, Pgrmc1, Plod3, Pltp, Pon1, Ppia, Ppp1r18, Ppp2r5a, Prnp, Prpf8, Prss8, Ptges3, Ptms, Ptprf, Ptprm, Rack1, Ramp2, Ran, Rela, Retnla,
Rnase4, Rnf44, Rpl14, Rpl22, Rpl27a, Rpl31-ps12, Rpl37a, Rpl5, Rpl7a, Rplp1, Rplp2, Rps11, Rps12, Rps14, Rps21, Rps24, Rps27, Rps27rt, Rps28, Rps3a1, Rps8, S100a11, S100a16, S100a6, Sash1,
Sbf2, Scand1, Scel, Scgb1a1, Scgb3a2, Scnn1a, Sdcbp, Sdhc, Selenok, Senp3, Serping1, Serpinh1, Setd3, Sh3bgrl3, Slc34a2, Slc38a1, Slc3a2, Smad6, Smad7, Smarcd2, Smco4, Smim11, Smpdl3a, Snrpb, Snx3,
Sorbs3, Sox18, Sox7, Spint2, Spock2, Ssu72, Sun1, Syne2, Tagln2, Tanc1, Tbx2, Tcl1b3, Tek, Tff1, Tgfb1i1, Tie1, Timm13, Tjp1, Tma7, Tmbim1, Tmbim4, Tmbim6, Tmcc2, Tmem176b, Tmem259,
Tnfrsf1a, Tnip1, Tns1, Tomm34, Tomm5, Tspan13, Tspan7, Tst, Tuba1b, Txn1, U2af2, Uba1, Uba52, Ubald2, Ubc, Vasp, Vegfa, Vim, Wasf2, Wfdc2, Ybx1, Yeats4, Ypel3, Ywhah, Ywhaq,
Chchd2l2, Zdhhc7
